Gene set: EPOP
Species: Homo sapiens
Database: Enrichr library LINCS L1000 CRISPR KO Consensus Sigs
Set type: genes differentially expressed after knockdown, knockout, mutation or overexpression of the named gene
Resource: https://maayanlab.cloud/sigcom-lincs/#/Download

Up-regulated or higher (244):
ISG15, PPP1R15A, LTF, ALDOA, IL18, IRF9, AHNAK2, SLC6A8, PXDN, ARG1, STOM, MYOZ2, MT1F, KCNK12, AZGP1, FSTL3, DSP, SP110, STK10, PPIF, FIS1, ZNF91, ECM1, TRIP6, RUNX3,
DST, CST7, PACSIN2, CRCT1, TSPAN13, CEBPB, IL32, LGALS3BP, TIMM22, HSPB1, ATP6V1D, MT1X, INPP4B, RRAD, ZFAND5, MGLL, IFIT3, BIRC3, RTN2, KRT81, OASL, STMN2, HSPB8, CES2, STAT3,
PYGB, TRAF1, CXCL13, POR, TNFRSF1A, POLD4, CDK14, RND3, TNIP1, RAB38, ACAA1, PADI2, TNNC1, GPM6B, COL4A2, TUBA4A, OPTN, AMPH, DNAJA3, RABAC1, LYPD3, CDC37, BCL3, GPR137B, KDELR1,
SLC67A1, PFN1, FPGS, C3, DRAM1, SEMA3C, RETREG1, ETFB, SERPINB2, PYCARD, MMP9, FBN2, CXCL12, TMED9, SERPINB8, ZDHHC7, SERPINB7, BMP2, SLC2A5, CFB, XAF1, MT2A, RFTN1, BLVRB, ISG20,
TNFSF10, POLR2I, IL6R, MAGEA4, SLC25A11, OLFML2A, KLK10, HLA-E, MAPKAPK2, IFI35, PARN, DNAJB2, CHRNA9, MT1E, IFITM3, LAP3, CAPNS1, MICAL1, MXI1, MVP, PHF11, SRC, ILK, S100A7, THBS1,
HMOX1, AK4, MT1HL1, MS4A1, AKR1B10, PHLDA2, IER2, GPI, TNS3, IFIH1, BID, RHOB, ADGRE1, CAPG, CDIPT, CLTB, CDC34, KRT6A, EIF5A, MT1G, PMVK, RNF187, GALNT14, CRABP1, PIK3CD,
ITGA3, CLCA2, EIF4EBP1, NDEL1, TGFA, IFIT1, CAV1, TPM2, GRAMD2B, ACADVL, WDR1, IL36G, TRAF3IP2, CORO1A, CPA4, MTA1, ANXA3, SFRP1, RNF167, HACD1, MPDU1, PDZK1IP1, CA2, ADA, MT1H,
TRIM22, POPDC3, MINK1, SULT1A1, FXYD6, PLXNB2, VCL, HERC5, IL1A, KLK5, EREG, FBXO11, L1CAM, RSAD2, RRAGA, BLNK, PSAP, POU2AF1, CSF1R, LSP1, HAL, ACTN1, CXCL2, HIGD2A, MYOF,
IRF1, JUNB, RELB, CCL20, TRIM16, FXYD3, ACTN4, BTG2, CALML5, SHOX2, GBP1, SOD2, CITED2, JMJD6, DEPP1, SLC39A14, PRAME, COL7A1, PDLIM7, FOSL2, COG7, CLIC3, TAPBP, IL7R, BAX,
GPX1, BSG, DNAJC22, MSRB2, RGS20, SLPI, IFITM1, RPS6KA1, WDR7, LITAF, PLAGL1, TNNT1, TMEM45A, KRT14, CDKN1A, SLC16A1, BEX3, EEF1A2, ZYX

Down-regulated or lower (248):
RARRES1 SDC2 DMAC2L REG1A CST4 ARPP19 ZDHHC11 PSIP1 FCGR2B MYB HMGB2 MXRA5 DOCK4 SFPQ TSPAN6 PROM1 VBP1 RALGAPA1 TPPP3 RSL24D1 NINJ2 CLCN4 EMP1 POSTN AKR1C3
SELENOF SPINK1 RGS2 TMSB15A HEPH TEK RAD21 EPS8 ARHGAP29 ATP5MG SLC2A3 UBR7 PCOLCE2 MYH11 DPYD RPA3 DPYSL2 NME5 EFEMP1 CDKN2C IFT57 HOXC6 CHI3L1 LY75 NEK3
DACH1 PAPSS1 TMEM100 TSPAN8 ZNF22 CPVL LACTB2 CSE1L ATP2B1 CBX1 ERG COL6A3 ZNF239 EPCAM PLPPR1 NUDT4 CDH11 CKS1B PER2 SGMS1 APOD PDGFRA MTMR2 ANXA5 SP2
TOB1 THAP12 SSBP2 COMP AGR2 NFATC3 AHR RBP4 COL1A2 GMFG ITM2A HIC2 VCAN PPP3CA PTP4A2 FABP5 SP3 CDC7 RGCC ZNF329 GIMAP6 ILF2 ZBTB18 SUN1 PFDN4
PRKCB CD52 CSGALNACT2 SNRPG TM4SF1 BARD1 NFATC1 ITGB3BP PPARG ADGRL4 ATXN1 CD302 ADK ADGRG2 ZNF423 LPAR1 ANOS1 THYN1 BHLHE41 VTCN1 SNRPD1 SERINC5 PPA2 MORF4L1 PKIA
GLUL SEPHS1 UTP18 MAP7 PLLP CCND2 HS2ST1 PDE10A HNRNPR DLC1 COL14A1 HBB LSM5 NUDT11 RACGAP1 SRGN ATP1B3 ABHD2 LYZ IPO13 SMYD3 PCP4 CFD ACSL5 CDC42EP3
SCN3A STT3A LGR5 FKBP1B RTN3 ARL4A LEMD3 PRSS3 HNRNPA2B1 TPSB2 HEY1 HMGXB4 KRT19 MRPL9 TMEM123 AKAP8 PAN2 XPOT RAPGEF5 MGP AGPAT5 PSMA2 IGFBP5 GPSM2 RAB25
PCDH9 AEBP1 METTL5 MIF IPO5 TBC1D12 ST18 REG3A G0S2 BMI1 FA2H S100A10 CYP1B1 PLCB1 JMJD1C TSPAN12 KANSL2 ANPEP ADGRF5 EGR2 TXN TBL1X FRZB SC5D APLP2
RAMP1 HGF SPA17 TEX30 FAM117A STAG2 ATF1 ADO SQLE TMPRSS3 PTPRN2 TPSAB1 PSMD4 CYTL1 SDHD ITPR1 CXADR NRP1 MAOA HS3ST1 KCTD12 ABCD3 RPS4Y1 MFHAS1 CD1E
PENK CCL13 CPA3 SPINK2 CHN2 TWSG1 ASRGL1 MYO5C TPRKB ACTA2 PTGES3 ADIRF REG1B CD99 TBL1XR1 ALOX5 DIXDC1 PLAAT3 STC1 ZNF652 POLE2 TMPO BGN
